Organism: Homo sapiens
Source: Enrichr library LINCS L1000 Chem Pert Consensus Sigs
Set type: genes differentially expressed after treatment with a drug or compound
Resource: https://maayanlab.cloud/sigcom-lincs/#/Download

Up-regulated or higher (241):
ABAT ABL1 AGA AKAP12 ALDH18A1 ALDH7A1 ALOX5AP AMDHD2 ANXA3 APOBEC3G ARG2 ARL4A ASNS ATF4 ATP11B BAG2 BAMBI BCAS3 BCHE C1QBP C1QL1 CANX CAPN6 CASP10 CCNB1IP1
CCND2 CCT2 CD320 CEACAM1 CEACAM6 CFD CHP1 CHP2 CLC CLCA1 CLEC5A CLSTN1 CLTB CNN1 CNN3 COG7 COMP CSGALNACT1 CST6 CTNNA2 CUTC CXCL12 CXCL14 CXCL3 DACH1
DCLK1 DCT DDOST DDX3Y DEFA5 DEFA6 DEPTOR DES DHCR24 DLK1 DNAJC12 DNASE1L3 DPEP1 DSG2 DUSP22 DYNC1I1 EIF4A3 ELANE ENPEP EPCAM EPX EREG ETS2 EXT2 FABP6
FCGBP FCGR3B FGF13 FKBP11 FMOD FNDC3B FXR1 GATA3 GCH1 GGH GLUL GPA33 GPD1L HEPH HIRA HMGCS1 HOXA10 HYOU1 IARS2 ICA1 ID1 IFI27 IFI6 IFITM1 IGFBP5
IL13RA1 IL18RAP INPP4B ISG15 ISYNA1 ITGA4 ITM2A ITPR2 JAG1 JCHAIN JMJD6 KDM5D KIF20A KIFAP3 KRT1 KRT10 KRT19 KRT23 LANCL1 LAPTM4B LGALS1 LGALS4 LGR5 LRP4 LXN
LYVE1 MAF MAFB MAGEA3 MAGEA6 MAN1A1 MGAM MGP MIOS MPO MS4A3 MSX1 MT1G MT1X MTERF3 MXRA5 MXRA7 MYH11 NBL1 NCAM1 NES NFATC3 NISCH NR1H2 NRCAM
NSG1 NUPR1 OAT OGFOD3 OGFRL1 OLFM4 OLFML3 P2RY14 P4HB PDE2A PDGFA PDIA3 PDZD8 PHGDH PHLDA1 PIGB PIN1 PLPP1 PMP22 POLR1C PPP1CB PPP1R2 PRDX4 PRG2 PROM1
PRPS2 PRR7 PRUNE2 PSAT1 PTGER4 PTN PTPRN2 PUF60 RAD23B RARRES1 RBKS RBP1 REG1A REG1B REG3A RIMS3 RNASE3 RNASE6 RPS4Y1 RPS6KA5 RRAGA RTN2 S100P SAMSN1 SAT1
SATB2 SCGB1D2 SCGB2A2 SCYL3 SDHAF3 SIDT1 SLC12A2 SLC24A3 SLC39A14 SLC39A6 SLC5A1 SLC5A6 SLC6A14 SLC7A5 SMYD2 SMYD3 SNRPD3 SNX10 SOX9 SPARCL1 SST STK26 STK38L SYBU TBPL1
TENT5A TENT5C TLR4 TMEM45A TNNT1 TPBG TPD52 TPST2 UBE2J1 UST VAT1 VAV3 WIF1 XCL1 ZBTB16 ZNF593

Down-regulated or lower (247):
ABCA8, ABCC3, ABHD4, ADCY1, ADH1B, ADI1, ADM, AK1, AKR1C1, AKR1C2, ALDH1A3, ALDH2, ALDH3A1, ALDH3A2, ANO1, ANXA10, AP1S2, AP5M1, ARHGAP25, ASAP2, ASS1, ATP6V0E2, ATP6V1F, ATP8B1, ATP9A,
BPHL, BPIFA1, C2CD5, CA2, CAPG, CCDC92, CCL19, CCL22, CCN2, CCNB1, CD14, CD37, CD9, CD93, CDC14B, CDC20, CDKN2C, CEBPD, CHGB, CHI3L1, CLDN10, CLGN, CLIC5, CLPX, CLTA,
CLU, COX5A, CPVL, CRIP1, CSK, CXCL10, CXCL13, CXCR4, DAPK1, DEPP1, DIP2A, DOCK4, DSE, DSP, ECHDC3, EDN1, EDNRA, EFNA1, ELOVL2, EMP1, ENG, EPB41L1, EPHA3, ETFB, F5,
F9, FAIM, FAM120A, FBN2, FBXW12, FEM1B, FOXN3, FST, GABRE, GADD45A, GALNT14, GAS1, GEM, GNAI1, GNAS, GPER1, GPR37, GPR88, GPX4, GRB14, GREM1, GSTP1, HCK, HEATR1, HK2,
HOXA5, HOXB6, HPGD, HSD17B11, ID2, IFRD2, IGF2BP3, IGHMBP2, IL1RN, IL7R, IMPA2, INSR, IRS1, IRS2, ITGB1BP1, ITSN1, JADE3, KCTD12, KDM5A, KLF6, KRT13, KRT7, LAMA3, LAMA4, LAMP3,
LMO2, LPIN1, LPL, LRRC8D, LYZ, MAP4K5, MBP, MCF2L, MED13, MEF2A, MELK, MEOX2, MFAP3L, MFAP5, MFHAS1, MGAT2, MLLT11, MMP7, MN1, MNDA, MOXD1, MSLN, MSR1, MUC16, MUC5B,
MYRF, NCOA3, NR1H3, NR2F1, NSDHL, NUP62, ODC1, PAK1, PALMD, PARP12, PAX5, PCLAF, PDZD2, PDZK1, PHACTR2, PHYH, PIEZO2, PKD2, PLAT, PLPPR4, PODXL, POLR2I, PPARG, PRDX1, PRDX2,
PRG4, PRKACB, PRR11, PTK2, PTPN13, PXDN, RAPGEF2, RFTN1, RPS27L, RRM2, RTN1, RUNX1, S100A2, S100A8, SCEL, SCGB1A1, SECISBP2L, SELE, SERPINA1, SERPIND1, SFTPA2, SFTPB, SHB, SLC12A8, SLC20A1,
SLC2A1, SLC34A2, SLC43A3, SLC7A11, SPOCK2, SPON1, SPRR1B, SPRR3, SPTAN1, STATH, STK10, STUB1, SYNJ2, TACSTD2, TARBP1, TBC1D8, TCF4, TCFL5, TDO2, TFAP2C, TIMM22, TIMM9, TLK2, TM4SF1, TMEM176A,
TMEM176B, TMPRSS4, TMSB15A, TNFAIP3, TNFRSF10B, TNFRSF11B, TNFSF4, TP53BP2, TPM4, TRIM22, TUBB2B, TUBB4B, TXNIP, UBE3B, UCP2, WASF3, WASL, ZFPM2, ZMIZ1, ZNF160, ZNF185, ZNF721

Set: Caroxazone
